Set: LJP005 HS578T 24H-NVP-AUY922-0.37
Species: Homo sapiens
Database: Enrichr library LINCS L1000 Chem Pert
Set type: genes differentially expressed after treatment with a drug or compound
Resource: https://clue.io/

Up-regulated or higher (113):
- HSPH1 (heat shock protein family H (Hsp110) member 1)
- CHI3L2 (chitinase 3 like 2)
- CLU (clusterin)
- UTP14C (UTP14C small subunit processome component)
- JMJD6 (jumonji domain containing 6, arginine demethylase and lysine hydroxylase)
- HSPD1 (heat shock protein family D (Hsp60) member 1)
- AURKA (aurora kinase A)
- BNIP3L (BCL2 interacting protein 3 like)
- IL1R2 (interleukin 1 receptor type 2)
- PCDH9 (protocadherin 9)
- CRYZ (crystallin zeta)
- GNAL (G protein subunit alpha L)
- TARP (TCR gamma alternate reading frame protein)
- PRC1 (protein regulator of cytokinesis 1)
- CHN1 (chimerin 1)
- HSPA8 (heat shock protein family A (Hsp70) member 8)
- DCN (decorin)
- SLC39A6 (solute carrier family 39 member 6)
- DNAJB1 (DnaJ heat shock protein family (Hsp40) member B1)
- LANCL1 (LanC like glutathione S-transferase 1)
- ARL6IP1 (ARL6 interacting reticulophagy regulator 1)
- TOP2A (DNA topoisomerase II alpha)
- GLDC (glycine decarboxylase)
- CRABP1 (cellular retinoic acid binding protein 1)
- GLUL (glutamate-ammonia ligase)
- EIF2S3 (eukaryotic translation initiation factor 2 subunit gamma)
- TCF4 (transcription factor 4)
- CKS2 (CDC28 protein kinase regulatory subunit 2)
- TFPI (tissue factor pathway inhibitor)
- ASPM (assembly factor for spindle microtubules)
- NDC80 (NDC80 kinetochore complex component)
- PRKCZ (protein kinase C zeta)
- DNAJA1 (DnaJ heat shock protein family (Hsp40) member A1)
- GAS1 (growth arrest specific 1)
- QPRT (quinolinate phosphoribosyltransferase)
- TENT5A (terminal nucleotidyltransferase 5A)
- KDM5B (lysine demethylase 5B)
- PTOV1 (PTOV1 extended AT-hook containing adaptor protein)
- CDK19 (cyclin dependent kinase 19)
- RGS2 (regulator of G protein signaling 2)
- FAM30A (family with sequence similarity 30 member A)
- NDRG1 (N-myc downstream regulated 1)
- AFF1 (ALF transcription elongation factor 1)
- RCN1 (reticulocalbin 1)
- ARHGAP6 (Rho GTPase activating protein 6)
- ADD1 (adducin 1)
- DAPK1 (death associated protein kinase 1)
- NCOA1 (nuclear receptor coactivator 1)
- CCNG2 (cyclin G2)
- P4HA2 (prolyl 4-hydroxylase subunit alpha 2)
- BAZ2B (bromodomain adjacent to zinc finger domain 2B)
- KLK3 (kallikrein related peptidase 3)
- HMMR (hyaluronan mediated motility receptor)
- TSPAN13 (tetraspanin 13)
- BAG3 (BAG cochaperone 3)
- SERPINA3 (serpin family A member 3)
- PCBD1 (pterin-4 alpha-carbinolamine dehydratase 1)
- SELENOW (selenoprotein W)
- CENPA (centromere protein A)
- SLC5A3 (solute carrier family 5 member 3)
- CHPT1 (choline phosphotransferase 1)
- ACP3 (acid phosphatase 3)
- KIF20A (kinesin family member 20A)
- ASCL1 (achaete-scute family bHLH transcription factor 1)
- HSPB8 (heat shock protein family B (small) member 8)
- HSPA1A (heat shock protein family A (Hsp70) member 1A)
- UBE2C (ubiquitin conjugating enzyme E2 C)
- MICB (MHC class I polypeptide-related sequence B)
- ABCC4 (ATP binding cassette subfamily C member 4 (PEL blood group))
- PLK1 (polo like kinase 1)
- YPEL5 (yippee like 5)
- CYFIP2 (cytoplasmic FMR1 interacting protein 2)
- LUM (lumican)
- CDK1 (cyclin dependent kinase 1)
- ITM2A (integral membrane protein 2A)
- MKI67 (marker of proliferation Ki-67)
- DLGAP5 (DLG associated protein 5)
- BRD8 (bromodomain containing 8)
- SCUBE2 (signal peptide, CUB domain and EGF like domain containing 2)
- NME4 (NME/NM23 nucleoside diphosphate kinase 4)
- STEAP1 (STEAP family member 1)
- PBK (PDZ binding kinase)
- CCNG1 (cyclin G1)
- BUB1 (BUB1 mitotic checkpoint serine/threonine kinase)
- YKT6 (YKT6 vesicular SNARE protein)
- AMFR (autocrine motility factor receptor)
- COBLL1 (cordon-bleu WH2 repeat protein like 1)
- PIK3R3 (phosphoinositide-3-kinase regulatory subunit 3)
- NEDD4L (NEDD4 like E3 ubiquitin protein ligase)
- OLFM1 (olfactomedin 1)
- CXCL13 (C-X-C motif chemokine ligand 13)
- CRYAB (crystallin alpha B)
- STK26 (serine/threonine kinase 26)
- CALCA (calcitonin related polypeptide alpha)
- ACSL3 (acyl-CoA synthetase long chain family member 3)
- SPR (sepiapterin reductase)
- NUSAP1 (nucleolar and spindle associated protein 1)
- NPY1R (neuropeptide Y receptor Y1)
- LITAF (lipopolysaccharide induced TNF factor)
- COCH (cochlin)
- TNS1 (tensin 1)
- MYO6 (myosin VI)
- FTO (FTO alpha-ketoglutarate dependent dioxygenase)
- COBL (cordon-bleu WH2 repeat protein)
- SELENOP (selenoprotein P)
- GPM6B (glycoprotein M6B)
- IRX5 (iroquois homeobox 5)
- SC5D (sterol-C5-desaturase)
- SOD1 (superoxide dismutase 1)
- CCNB2 (cyclin B2)
- CASP2 (caspase 2)
- NQO1 (NAD(P)H quinone dehydrogenase 1)
- GOLM1 (golgi membrane protein 1)

Down-regulated or lower (81):
DLX2, CILP, EXT1, ALDH1A3, IER3, NRP1, SOX9, KCTD12, NEFL, STX1A, TNFRSF12A, INHBA, LMCD1, APOC1, SPRY2, GREM1, PLAU, ID1, CCDC85B, CCND1, CCL2, MCUB, SCG5, LYZ, VSNL1,
PHLDA1, DUSP6, FOSL1, CXCL12, RGS4, TIPARP, MYC, DACT1, SNX7, SDC4, KLF4, EREG, INA, MAFF, ETV1, PCSK1, REG1A, SCG2, KLF6, GNAS, CDC45, CD44, S100A2, PNP, AXL,
MMP7, SEL1L3, SERPINB2, AMDHD2, GATA6, SRD5A1, SPOCK1, S100A11, DOK5, HES1, ID4, RFTN1, TLR4, UPP1, MYO10, RRS1, SERPINE1, IFI16, F2RL1, THBS1, ALDH1A1, EMP1, EIF5A, QPCT, POLD4,
AMIGO2, SERPINE2, BEX1, JUN, GPX2, SNAI2
